cefuroxime-2526
Homo sapiens, Harmonizome dataset CMAP Signatures of Differentially Expressed Genes for Small Molecules

Set type: small molecule perturbation
Association: gene-small molecule associations by differential expression of gene following small molecule perturbation
Measurement: gene expression by microarray

Increased expression (99):
ACSBG2 ACTN2 ADH6 AEN ANTXR1 ATP10B ATP7B BRF1 C11orf16 CAMSAP2 CBFA2T2 CCDC71 CENPO CEP295 CFAP69 CHN2 CHRNA9 CNKSR1 COL6A1 CSRP3 CYP2D6 DHX34 DNAI4 DNPEP DYRK1B
E2F5 EBF2 EGLN3 EXTL3 EZH1 FBP1 FLJ11292 GCNT2 GPR35 GRM8 H2AC16 HCN4 HEYL HGD HOXD13 HPGD HTR1D IBTK ICAM1 IL36RN KCND3 KCNH6 KCNJ2 KIF25 KIR2DS4
KLK6 KYNU LAMC3 LRRN2 MAPK8IP2 MEAK7 MMP3 MPP2 NCAM1 PALS1 PATZ1 PDLIM4 PEG10 PLA2G2A PLCE1 PLCG1 PLXNB3 PPFIBP2 PPP2R3B PRR16 PTGER4 PXDN RASA3 REC8 REM1
RPL23AP32 RTP4 RUFY3 SCNN1A SEMA3C SH2D3A SLC22A1 SLC49A3 SLCO1A2 SMARCA1 SMCP STMN3 TAPBP TBC1D9 TCP11L1 TFR2 TIMELESS TPMT TRANK1 VSNL1 WNT2B YWHAH-AS1 ZFP64 ZNF155

Decreased expression (100):
ACADS, ADAM15, AGPAT3, ALG12, ALS2CL, ANO10, ANXA3, AP1B1, APOH, ARAP3, ARHGEF3, ARRB1, ASPN, BAG4, BAMBI, BLVRB, CCDC106, CCL20, CDK20, CHAF1B, CHML, CHRNA5, CIAO3, CILK1, CLEC7A,
COQ6, CROT, CTRL, CTSO, CYP17A1, DDN, DDX54, DKK2, DYM, EEF1AKMT3, EPHB6, ERN2, FBXL15, FIP1L1, FLT4, GALK1, GLTP, GNB1L, GNL1, GNL3LP1, GTF3C5, HP, IFIT1, INHBE, IPO8,
JUP, KIAA0753, KLHL36, METRN, MYO5C, NACA2, NCS1, NDE1, NPIPB15, NPIPB3, NUMB, P2RX5, PAK1, PCDHGB5, PIGA, PIGL, PLCB3, POLR1F, PTX3, QPCT, RAPGEFL1, RBM47, RRAS, SCUBE3, SERINC5,
SERPINE2, SIRAL2, SLC2A6, SMR3A, SPINT1, STAT5A, SULT1B1, TAF13, TAS2R10, TEP1, THBS3, TICAM1, TNFRSF14, TRAPPC13, TSPAN13, USB1, VPS33A, XAB2, ZKSCAN3, ZNF552, ZNF74, ZNF747, ZNF813, ZNF862, ZNHIT2
